Organism: Homo sapiens
Source: Enrichr library RummaGEO DrugPerturbations 2025
Set type: genes differentially expressed after treatment with a drug or compound
Resource: https://rummageo.com/

Up-regulated or higher (465):
ARID4B, TAOK1, GCC2, EPB41L3, ANKRD17, PCM1, DYNLT2, ADAM21, BCL2L1, BRD4, GOLGB1, FA2H, YPEL5, FAM153A, BCL6, SFTPA2, RSF1, PPP1R10, NPIPA3, TSC22D3, PNISR, METAP2, COLEC11, RNASEH2A, MMP15,
MYL6, MOGAT1, RPL19, JAK1, SLTM, WASHC2C, SYNM, GGNBP2, FKBP3, FOXN3, CNTD1, ARIH1, ZSWIM8, DDX39A, SESN3, SPMIP7, ADPRM, SNX32, IRAG1, FAF2, COG5, JUN, HIVEP3, STMN1, GSPT2,
GBP1, EPHA7, SALL3, ZBTB18, PPCS, SLAMF7, PRRC2C, SLC6A13, ANGPT2, RNF103, RSBN1, BAZ2B, POM121C, SPDL1, CMTR2, CWC22, MTRF1L, NUSAP1, SLC66A1, FIP1L1, NME2, TRIP11, MED13, NSMCE3, TNRC6B,
NFASC, IL24, EME2, PLPP6, RAPSN, PROC, SPACDR, REXO1, ZSCAN32, PCGF5, HEMGN, MRPL44, DIP2C, COPZ2, RGS2, RAB5A, HNRNPH3, NACA, ZNF669, CEP295, SNORC, CHI3L2, VCF1, MKI67, ATF4,
KAT6A, CRKL, FHIP2A, FRMD4A, SH3KBP1, AKAP9, NR1H3, BRD8, ZMYM5, NDUFAF5, UBXN7, SBNO1, OTUD3, BAZ2A, THUMPD3, C1orf162, CTDSPL2, NCAPG, SNX2, DNAJC27, TBCC, IGF1R, LHFPL3, SLC30A1, SLC9A9,
YIPF3, CCDC186, CALM3, WHAMM, TBC1D15, ZSCAN20, UBA7, FEM1B, KLF6, SERTAD1, FRG1, CXXC1, GTF3C3, TAF1B, PPP1R15B, CREBRF, CCDC87, ESF1, ZFP2, CCDC174, BMP4, ACBD3, MISFA, MIER1, MRFAP1,
PITPNM1, TMEM59, USP11, TAB2, UFL1, MIA3, CDC37L1, FAM8A1, PCF11, PHLPP1, SMC4, PELO, PPP1R7, DUSP18, EFNB2, NR1D1, SLC6A20, RP9, RNF214, MAP1LC3B, EPC2, KIN, RBM39, LMTK2, MAX,
CREBL2, METTL18, COX6A1, MXD1, XYLT2, ZNF14, MRM2, ATP6V0C, CNOT8, PHC3, EFHB, COPG2, LDLRAD4, GOLGA1, ZNF419, ALDOC, NOTCH1, AIF1L, KDM5A, BRD2, KRTAP5-11, PSG5, PTPN20, ZNF24, ZNF114,
RBM4, ZNF184, COX6C, OGA, TWNK, KIF20B, MXD4, BTBD1, KAT6B, ATP6V1E1, PDRG1, PIP5K1B, ZNF845, H4C15, CEP89, KIF5B, SNW1, SEMA7A, WFIKKN1, KLHL24, CENPE, CEP350, CKAP2, TAS2R4, GFPT2,
BCL11B, TBCD, COX20, RB1CC1, WBP1L, SKA2, LTBP3, DYNC1I2, ATP5IF1, LACC1, ZNF329, KLF7, JMY, CNTLN, KCTD2, KMT2C, BTBD7, MYC, MYL6B, TERF2IP, YPEL2, MFAP1, CHD1, TMEM62, TFRC,
MNS1, RAB22A, EPB41L5, PDCD4, KMT2A, NKAP, SLC4A1AP, NRIP1, JRKL, CCDC106, CIRSR, EAPP, SRSF11, CRNKL1, MCOLN3, ACOT12, TEX29, PRRC2A, NAA35, KDM6A, RNF113A, SLC6A1, BOD1L1, TOPORS, CPT2,
PCNT, CDKL4, ZSCAN29, TGFB3, RLF, ARPP21, FOXK1, BBX, MTRES1, CCNK, CPA2, RSRC2, ZFP36L2, TOP2A, MSL3, TNFRSF11A, ZFP36L1, LYST, IRS2, ANKRD49, RBM33, RBM48, HEXIM1, ZC3H15, GPBP1,
SDAD1, CREBBP, SON, VTA1, NRARP, UBE2Q1, BEX3, FICD, CHMP1B, ZKSCAN2, CWC15, ARID4A, PRC1, BPIFB1, YTHDC1, FXR1, TMEM131L, METTL22, BTG1, NDC80, B3GNT2, HJURP, AGO4, INTS6, ING4,
CCDC59, NSRP1, ING1, SLU7, AMMECR1L, EPC1, NIPBL, DSCAM, LOC102724023, TGM5, MND1, SLC38A8, KCNN4, LATS1, ZNF44, ATG14, TRAPPC11, SREK1IP1, MPZL2, TOB1, GMFB, GNMT, ZKSCAN8, NUB1, SEC62,
TMEM64, FCMR, TJP1, TCF7L2, KLHL3, MEF2D, TAF7, SIRT5, HIPK3, TUBA8, AMZ2, DACH1, ZMYND8, TTLL11, FSTL4, RC3H1, REST, CHD6, UROD, ATAT1, TOGARAM1, ORAI3, ZC3H6, TRIM23, SLC75A1,
C19orf18, NAT9, FBXO38, TMEM209, MUC20, SNTG1, KMT2E, CCDC137, VAMP3, MRPL55, ZNF227, CCDC25, ZC3H13, RPS6KA2, MAFK, RPL11, PPP1R12A, SLC38A1, SETD2, PQBP1, ZFTRAF1, GARIN1B, TWF1, CEP44, ADAM8,
RNF181, TRIM61, RBAK-RBAKDN, FRS2, CKAP2L, SLC9B2, EPHA1, MCPH1, ZNF268, CCDC28A, ZNF644, KBTBD7, RGPD3, FOXP1, SYF2, CWC27, HOXD8, NKX6-2, CCDC91, RCOR2, ZNFX1, RBM25, VSX2, CLK4, UBXN1,
RBBP6, HEY1, IGDCC4, GABARAP, MYH15, FBXO25, ASPRV1, SRRT, CCDC198, ZC3HAV1, PRP4K, ITGAM, ANKRD11, EIF5, EP300, APOBR, CXCR4, NR3C1, DNAAF2, FBXW7, ZBTB20, MMUT, GSK3B, MTRFR, POLR2A,
GPATCH1, SH3GLB1, YPEL4, MKRN1, CHMP2A, SCG5, ATXN7L3B, RNF168, CCNO, OSER1, DUSP2, NBR1, RSL24D1, MCEE, SLC30A2

Down-regulated or lower (430):
AAGAB ACOD1 ACTG1 ACTN4 ADA ADGRL1 ADPGK ADSL AGMO AHCY AK2 AKT2 ANP32A ANP32B APCDD1 APRT APTX ARHGAP11A ARL17B ASPM ATP1B3 ATP2A2 ATP2B1 ATP5F1A ATP5MC3
ATP5MF ATXN10 BAG2 BAIAP3 BMP6 BOLA2-SMG1P6 BOLA2B BOP1 BUB3 BZW2 C19orf53 C1QBP C2CD4B CALR CANX CBX3 CCDC152 CCT3 CCT4 CCT6A CD1E CD47 CD8B CDC45 CDCA7
CDCA7L CDCP2 CDK6 CDT1 CELF2 CENPW CEP78 CHD1L CHD4 CHID1 CHLSN CHMP4B CHRAC1 CISD2 CITED1 CLIC4 CLNS1A CLSPN CNBP COA1 COMMD1 COX8A CRLS1 CSE1L CTSC
CXXC5 CYBC1 CYCS CYRIB DAZAP1 DBN1 DDHD1 DDX19A DDX54 DDX56 DEK DENND4A DHFR DKC1 DNAJC5 DNAJC9 DPEP2 DSC3 DST DUS3L DUT E2F1 ECPAS EEF1A1 EIF2S2
EIF3A EIF3CL EIF3L EIF3M EIF4A1 EIF5AL1 ELOVL5 EMC8 EME1 EMG1 ENOSF1 EPDR1 ERGIC1 EXTL2 FAM161A FANCD2 FASTKD1 FGR FKBP11 FKBP5 FLNA FUS FYB1 G3BP1 GADD45GIP1
GALNTL6 GATC GDE1 GINS2 GM2A GOLGA8A GPATCH4 GPR34 GRWD1 GSE1 GSPT1 GTF3A GUCY1A2 H2AZ1 HELLS HMGA1 HMGB1 HNRNPA0 HNRNPA1 HNRNPA2B1 HNRNPA3 HNRNPAB HNRNPD HNRNPDL HNRNPF
HNRNPK HNRNPL HNRNPU HOMER1 HSP90AA1 HSP90AB1 HSP90B1 HSPA1L HSPA5 HSPA8 HSPA9 HSPD1 HSPE1 IAH1 IDH3A IGF2R IL17D IL7R ILF3 IPO4 IPO5 JAGN1 JPT1 KCNJ15 KIF15
KIF21A KLHL8 KPNA2 LARP1 LARS1 LBR LDHA LMBR1 LRFN1 LRIF1 LRP8 LRPPRC LRRC58 LRRFIP1 LSM12 LSM2 LSM4 LTB4R LVRN LZTFL1 MACF1 MAGOHB MANF MAP3K20 MATN2
MBOAT2 MCM3 MCM4 MCM5 MCMBP MED22 METAP1 MPHOSPH6 MPZL1 MRPL11 MRPL3 MRPS27 MTA1 MTCH2 MTDH MTHFD1 MTHFD2 MTR MYH10 MZT1 NAA50 NCAPH NDUFAF4 NDUFS2 NFIA
NHP2 NLN NME1 NONO NOP56 NPIPB11 NPIPB3 NPIPB5 NPM1 NPR2 NSD2 NUP205 NUTF2 OLFML1 OR7G2 P2RY13 PA2G4 PABPC1 PABPC4 PAICS PALLD PAQR4 PBRM1 PCBP2 PCDH9
PCLAF PDAP1 PDE4A PDIA3 PDIA6 PDPK1 PDSS1 PFKP PGAM4 PGP PHGDH PHYKPL PKN2 PLD5 PLEKHO1 PNPT1 POLA1 POLR2E POLR2F POMK POMT2 POTEF PPIA PPIP5K2 PPM1G
PPP1R9B PPP2R1A PRDX1 PRKAA1 PRKDC PRMT1 PRMT8 PRR11 PRRT1B PSMA7 PSMB2 PSMB5 PSMD11 PSME3 PSME4 PTBP1 PTGDR2 PTGES3 PTMA PUS7L PWP1 PYDC1 PYGB QDPR RABL6
RAI1 RAN RANBP1 RBM14-RBM4 RBM28 RCC1 RCSD1 RDH11 RFC3 RMI1 RMND5B RNASEH2B RNF2 RPL15 RPL27A RPL41 RPS14 RPS26 RPS3 RPS6KB1 RPS8 RPSA2 RRM1 RRM2 RRP1B
RSL1D1 RTN1 RTN4 SAMD1 SBF1 SBNO2 SEC13 SELENOH SEPSECS SERBP1 SET SFPQ SFXN4 SHMT2 SLBP SLC12A2 SLC16A1 SLC16A7 SLC25A21 SLC25A6 SLC2A11 SLC38A1 SLC43A3 SLC4A7 SLC5A3
SLC5A5 SLC7A1 SLIRP SLIT3 SMARCA4 SMIM41 SNRPD2 SNRPD3 SNRPG SNX22 SORD SPC25 SPPL2A SPPL2B SRSF1 SRSF2 SRSF3 SRSF4 SSRP1 STAC STARD3 STK39 SUMO2 SUPT16H SYNC
SYNCRIP SYNE2 TARS3 TCF25 TCF7L1 TCOF1 TFDP2 THOP1 TIMELESS TIMM13 TIMM8B TKT TMEM158 TMEM184A TMEM230 TMEM258 TMEM59L TOX4 TRAP1 TRAPPC3L TRAPPC5 TRPC6 TTC3 TTF2 TUBA1C
TUBB TXN2 TXNRD1 UBE2G2 UBE2I UBE2V2 UBTF UQCC2 UQCR11 URI1 USP13 VARS1 VCP VDAC1 VOPP1 VPS13A VPS72 WDR4 WDR77 WDR83 YARS1 YEATS4 YWHAQ ZNF177 ZNF232
ZNF428 ZNF519 ZNF678 ZNRF1 ZSCAN21

Gene set: GSE135350 2 V 5 DEXAMETHASONE HUMAN
Study: GSE135350
